Organism: Homo sapiens
Source: Enrichr library HDSigDB Human 2021
Set type: gene signatures collected for Huntington's disease research
Resource: https://www.hdinhd.org/

Genes (1459):
ABCA3, ABCA7, ABCB1, ABHD17B, ABHD18, ABLIM1, ABLIM2, ACAT2, ACSL4, ACTA2, ACTR6, ACTRT3, ACVR1, ACYP1, ADAM19, ADAMTS4, ADAMTS6, ADAMTSL5, ADARB1, ADCY3, ADCY4, ADD1, ADD3, ADGRA2, ADGRL1,
ADNP2, ADO, ADPRM, ADRB2, ADTRP, AFTPH, AGPAT5, AGTPBP1, AHCTF1, AHCYL1, AHDC1, AHR, AIM2, AK3, AKAP17A, AKAP17BP, AKAP7, ALCAM, ALDOC, ALPG, ALPI, ALPP, AMDHD1, AMOT, AMY1A,
AMY1B, AMY1C, AMY2A, AMY2B, AMZ2, ANAPC16, ANG, ANGPTL6, ANK3, ANKDD1A, ANKMY2, ANKRD12, ANKRD55, ANO8, ANTXR2, ANXA1, ANXA11, ANXA2R, AP3M2, AP4B1, APAF1, APBA2, APOD, APOLD1, AQP3,
ARAP3, ARG2, ARHGAP12, ARHGAP15, ARHGAP32, ARHGEF10, ARID3B, ARID5B, ARIH2, ARL3, ARL4A, ARMC1, ARMCX2, ARMCX5-GPRASP2, ASAP1, ASAP3, ASB1, ASB3, ASB6, ASF1A, ASNS, ASPHD2, ASPM, ASPRV1, ASXL2,
ATG10, ATG14, ATG5, ATP1B2, ATP23, ATP2B4, ATP6V0E2, ATP6V1E2, ATP7B, ATP8B2, AUH, AURKB, AXIN2, B4GALT3, B4GALT4, BACH2, BAG3, BAIAP2L1, BAZ1A, BBX, BCL2, BCL6, BCL9, BCOR, BCORL1,
BET1L, BEX3, BICDL1, BICRAL, BIRC3, BIVM, BLMH, BMERB1, BNIPL, BRD4, BRMS1L, BRWD1, BSPRY, BTG1, BUB1B, C1RL, CADM4, CALY, CAMK2G, CAMK2N1, CAMLG, CAMTA1, CAPN12, CAPN5, CAPRIN2,
CAPZA1, CARD10, CAVIN1, CBLB, CBX6, CBX7, CCDC120, CCDC66, CCDC69, CCDC91, CCL22, CCL5, CCNA1, CCNA2, CCNB1IP1, CCNB2, CCND1, CCND2, CCNF, CCR3, CCR7, CCSER2, CD164, CD1D, CD28,
CD33, CD44, CD5, CD55, CD69, CD70, CD96, CDC37L1, CDC42EP5, CDC50B, CDC7, CDCA7L, CDCP1, CDK1, CDK2, CDK6, CDKN1C, CDKN3, CDR2L, CDS1, CDT1, CEACAM1, CEACAM5, CEACAM6, CEACAM7,
CEBPZ, CENATAC, CENPM, CENPV, CEP350, CEP55, CEP70, CEP83, CEP95, CERCAM, CERK, CGGBP1, CGN, CHAMP1, CHD1, CHD7, CHD8, CHD9, CHSY1, CHURC1, CIB2, CIC, CISD1, CITED4, CKAP2,
CKAP2L, CKB, CKLF, CLASP1, CLCN3, CLDN12, CLDN7, CLDND1, CLEC12A, CLEC5A, CLHC1, CLIC5, CLIC6, CLK1, CMTM8, CNFN, CNIH4, CNN3, CNTNAP1, COL6A3, COL9A2, COQ10A, COQ3, CORO2A, CORO6,
CPD, CPEB3, CPNE3, CPOX, CPT1C, CR2, CRBN, CREBRF, CRIP2, CRISPLD2, CRYGS, CSNK1E, CSNK1G3, CSRNP2, CST6, CTLA4, CTNNAL1, CUBN, CXADR, CXCR1, CXCR2, CXCR4, CXCR5, CXCR6, CXXC4,
CYFIP2, CYLD, CYP1A1, CYP1B1, CYP2R1, CYP2U1, CYP4F22, CYTIP, DACT1, DARS1, DBN1, DBNDD1, DCHS1, DCLRE1A, DDIT4, DDX24, DDX50, DEK, DENND2C, DENND5A, DENND6A, DENR, DEPP1, DGKD, DIAPH1,
DIXDC1, DLGAP5, DLK2, DLL1, DLL3, DNAAF2, DNAJB2, DNAJC12, DNAJC18, DNAJC27, DNAJC28, DNAJC30, DNHD1, DOCK10, DOCK3, DOCK9, DOK4, DPP4, DPYSL4, DRC4, DTL, DTNBP1, DTX1, DUSP14, DUSP4,
DUSP8, DYNLT3, DYRK1A, DYRK3, ECI2, ECRG4, EEF1A2, EEF1AKMT1, EEF2, EFHB, EFHD1, EFNA1, EIF4A2, EIF4ENIF1, EIF5A2, ELAPOR1, ELAPOR2, ELOVL4, ELOVL5, EML2, EML4, ENO2, ENPP4, ENPP5, EOMES,
EP400, EPB41L5, EPDR1, EPG5, EPHA1, EPHB6, ERCC6L, ERGIC1, ERH, ERMP1, ERP27, ERRFI1, ETFDH, ETFRF1, EXO1, EXPH5, EXTL2, EZH2, F11R, F12, F2RL1, F5, FAM107B, FAM117A, FAM117B,
FAM13B, FAM171A1, FAM181B, FAM184A, FAM216A, FAM222B, FAM241B, FAM43A, FAM50B, FANCE, FARSB, FASLG, FBLN5, FBLN7, FBXL14, FBXL16, FBXO2, FBXO32, FBXO33, FBXO34, FBXO44, FCER2, FERMT2, FEZ1, FGF11,
FGF9, FGFRL1, FHIP2A, FHL1, FHOD1, FILIP1L, FKBP5, FLI1, FLNB, FLYWCH1, FNBP1L, FOXA3, FOXC1, FOXD2, FOXJ3, FOXO1, FOXO3, FRMD6, FSCN1, FSD1, FSIP1, FUT8, FXN, FXYD1, FXYD2,
FXYD7, FYCO1, FYN, FYTTD1, FZD3, GABBR1, GADD45A, GALK2, GALM, GALNT3, GALR2, GAMT, GARRE1, GATAD2B, GBP1, GBP2, GBP3, GBP5, GCAT, GDPD3, GDPD5, GFI1, GGH, GGNBP2, GIPC1,
GLO1, GLS, GLS2, GMCL1, GMCL2, GMFG, GMNN, GNA11, GNA13, GNE, GNG2, GNG8, GOLGA7B, GOLM2, GOLPH3L, GORASP2, GPAT3, GPC2, GPC4, GPD1L, GPHN, GPN2, GPR160, GPR171, GPR18,
GPR65, GPR75-ASB3, GPRASP2, GPRIN3, GPX3, GRAMD2B, GRIN3B, GRM2, GRPEL2, GSE1, GSPT2, GYPC, GZMA, H1-10, H1-2, H2AZ1, H2BC5, H3-3A, H3-5, H4C1, H4C11, H4C12, H4C13, H4C14, H4C15,
H4C16, H4C2, H4C3, H4C4, H4C5, H4C6, H4C8, H4C9, HABP4, HACD4, HAPLN4, HAUS2, HBE1, HBG1, HBG2, HDAC1, HDAC4, HDAC7, HDDC3, HDGFL3, HECA, HECW2, HELQ, HERC1, HIP1R,
HIPK2, HIVEP2, HLA-DOA, HLTF, HMGN1, HMMR, HNRNPDL, HOOK2, HOPX, HOXB4, HOXB7, HOXC4, HPCAL4, HSD17B6, HSD17B7, HSD17B8, HSDL2, HSF2, HSPA2, HYAL3, ICA1, ICA1L, ICAM2, ICOS, IFNG,
IFT25, IGFBP3, IGIP, IGSF9B, IKZF4, IL12RB2, IL15, IL18, IL18R1, IL18RAP, IL1A, IL2RA, IL2RB, IL3RA, IL7R, ILDR1, IMMT, INAVA, INPP4B, INSL3, INTS10, IPCEF1, IQCC, IRF1, IRF4,
IRF6, IRS1, ISYNA1, ITGA3, ITGAM, ITGB1, ITGB1BP1, ITGB1BP2, ITGB7, ITK, ITM2A, ITM2B, ITM2C, ITPR1, IVNS1ABP, JAG2, JAKMIP3, JARID2, JAZF1, JMJD1C, JSRP1, JUND, KANK3, KANSL3, KAT6A,
KATNAL1, KBTBD11, KBTBD3, KCTD20, KDSR, KHDC4, KHDRBS1, KIAA0040, KIF1A, KIF20A, KIF21A, KIF2A, KIF2C, KIR2DL1, KIR2DL2, KIR2DL3, KIR2DL4, KIR2DL5A, KIR2DL5B, KIR2DP1, KIR2DS1, KIR2DS2, KIR2DS3, KIR2DS4, KIR2DS5,
KIR3DL1, KIR3DL2, KIR3DL3, KIR3DP1, KIR3DS1, KISS1R, KLF12, KLF2, KLHDC1, KLHL24, KLHL27, KLHL5, KLRG1, KMT2A, L1CAM, L2HGDH, L3MBTL3, LAG3, LAMA5, LAPTM4B, LAYN, LBR, LCOR, LDHB, LDLR,
LEF1, LEMD3, LEPROTL1, LGALS4, LIMA1, LLGL1, LMCD1, LMOD3, LNX2, LPIN1, LPIN2, LPP, LRATD2, LRG1, LRIG1, LRP10, LRRC1, LRRC20, LRRC8C, LRRFIP1, LRRN3, LSMEM1, LTA, LTA4H, LTBP4,
LYPD3, LYRM7, LYSMD2, LYST, LZTS3, MACF1, MAGT1, MALT1, MAMLD1, MAOA, MAP3K5, MAP3K7CL, MAP3K9, MAP4K2, MAP4K5, MAPRE2, MAPRE3, MARCHF3, MARCHF6, MARCHF7, MARCKSL1, MAST1, MAST4, MAT2B, MATR3,
MB21D2, MBNL1, MBP, MCM8, MCOLN2, MDC1, MECP2, MED23, MEF2D, MEIS3, MEIS3P1, MEIS3P2, MESP1, METRN, METTL9, MEX3B, MFGE8, MFHAS1, MFSD11, MFSD6, MIER1, MIMS2, MINDY1, MINPP1, MKLN1,
MLLT11, MMP7, MMRN1, MNAT1, MOB3B, MORC4, MPZL1, MPZL2, MRGBP, MRPL49, MRPS6, MRTFB, MSH6, MSMO1, MSRB3, MST1, MST1L, MT1X, MT2A, MT3, MTARC1, MTCL3, MTF2, MTFR1, MTMR11,
MTMR6, MTRR, MTURN, MXD1, MXRA7, MYADM, MYB, MYCBP2, MYH10, MYH9, MYL12A, MYL12B, MYL6B, MYO1D, MYO9A, MYOM1, MYOM2, N4BP2L2, NAA16, NAB1, NABP1, NAE1, NAP1L1, NAV1, NBEA,
NCAPG, NCK2, NCKAP1, NCOA3, NCOA7, NCR3, NDC80, NDE1, NDFIP2, NDRG1, NDRG2, NDRG3, NECTIN3, NEDD4L, NEK1, NET1, NETO2, NFE2, NFE2L3, NFIA, NFIL3, NFIX, NFKBIZ, NFX1, NIBAN1,
NIN, NIPA1, NIPAL3, NIPBL, NIPSNAP1, NKD2, NKIRAS1, NKRF, NKTR, NLGN2, NLRP12, NMB, NMRK1, NOA1, NOP58, NPAS1, NPAT, NPDC1, NPHP3, NPTX1, NR3C2, NRGN, NRM, NRTN, NRXN2,
NSL1, NT5DC1, NT5DC2, NT5M, NUDT10, NUDT11, NUP160, NUSAP1, NXNL1, OCEL1, OCIAD2, ODAD3, OFD1, OGT, OLR1, OPTN, ORC3, OSBPL8, OVGP1, OXR1, P3H3, P3H4, PACSIN3, PAFAH1B3, PAIP2,
PALLD, PAPOLA, PAQR3, PAQR8, PARP1, PARP2, PATJ, PBLD, PCGF2, PCMT1, PCMTD1, PCNA, PCNP, PCSK1N, PCSK5, PCYOX1L, PDCD4, PDE5A, PDE7A, PDGFRB, PDS5B, PDZD4, PELI1, PELI2, PERP,
PFKM, PFKP, PFN2, PGAP1, PGBD1, PGBD2, PGM2L1, PHF12, PHF13, PHF20, PHF21A, PHF3, PHIP, PHLDB1, PHLPP2, PHTF2, PIAS3, PIGX, PIK3R1, PILRB, PIM1, PIM2, PIP4K2B, PJA2, PKD2,
PKIA, PKN3, PLAAT3, PLAC8, PLAG1, PLCG1, PLCL2, PLEKHA1, PLEKHA4, PLEKHA5, PLEKHB1, PLEKHH2, PLEKHH3, PLXDC1, PMCH, PMCHL1, PMCHL2, PNMA2, PNN, POC1B, POGLUT2, POLB, POLE2, POLG2, POLR2A,
POLR2B, POLR3B, POLR3GL, POMGNT2, POU2F1, POU4F1, PPA1, PPFIA3, PPFIBP1, PPIL3, PPM1N, PPP1CC, PPP1R12C, PPP1R13L, PPP1R16B, PPP1R2, PPP1R2B, PPP1R2P1, PPP2R2A, PPP2R2B, PPP2R3A, PPP4R4, PRC1, PRDM1, PRDM8,
PREPL, PRG2, PRG4, PRIM1, PRKAA1, PRKAB2, PRKCA, PRKCB, PRKCH, PRKCQ, PRKRA, PROS1, PROSER1, PRR5L, PRR7, PRRT2, PRRT3, PRUNE1, PRUNE2, PRXL2A, PSAT1, PSG1, PSG3, PSG4, PSG6,
PSG7, PSG8, PSG9, PSIP1, PSMB9, PTBP2, PTBP3, PTCH1, PTGER2, PTGER4, PTGES3, PTGS1, PTH2, PTK2, PTMA, PTPN13, PTPN22, PTPN7, PTPRK, PTTG1, PTTG2, PTTG3P, PURA, PURB, PUS3,
PWWP3A, QPCT, RAB11FIP5, RAB24, RAB2B, RAB33B, RAB3C, RAB3GAP1, RAB3IP, RAC2, RADX, RAI1, RAI2, RALA, RALGAPA1, RALGPS1, RAP1B, RAP1BL, RAPGEF3, RAPGEF6, RASGRP1, RBBP7, RBFOX2, RBM11, RBM17,
RBM33, RBM7, RCOR3, RDH10, RDH11, RECK, RECQL, REEP5, RELL2, REM2, REXO2, REXO5, RFC4, RFESD, RFTN1, RFX7, RGS1, RGS16, RGS17, RGS2, RHOBTB3, RHOC, RICTOR, RIMS3, RING1,
RNASE2, RNASE3, RNASE4, RNF144A, RNF145, RNF149, RNF157, RNF213, ROBO3, RPA3, RPAP2, RPL27A, RPL34, RPL37, RPLP1, RPP25, RPS18, RPS23, RPS6KA3, RPS6KA5, RPS6KB1, RRAGA, RRM1, RSBN1, RSL24D1,
RSRP1, RSU1, RTN2, RUNDC3A, RUNDC3B, RUNX3, RWDD2A, RYBP, RYK, S1PR1, SACM1L, SALL2, SAMD14, SAP18, SAPCD2, SAR1A, SARAF, SARM1, SATB2, SBDS, SBNO2, SCAF4, SCAMP5, SCARF2, SCYL3,
SEC62, SECISBP2, SEL1L3, SELENOM, SEM1, SEMA4D, SEMA4F, SEPTIN11, SEPTIN2, SEPTIN3, SEPTIN4, SEPTIN6, SEPTIN7, SERBP1, SERINC5, SERPINE2, SERPINI1, SERTAD2, SESN1, SETBP1, SETD6, SFXN1, SGCE, SGPP1, SH2D1A,
SH2D2A, SH2D4A, SH3BGRL2, SH3YL1, SHISA2, SIGLEC10, SIGLEC11, SIGLEC16, SIGLEC6, SIRPB1, SIRPG, SIRT4, SIT1, SKAP1, SLAIN1, SLAMF1, SLC16A10, SLC16A11, SLC17A7, SLC22A17, SLC25A12, SLC25A23, SLC25A37, SLC25A4, SLC25A51,
SLC25A52, SLC26A6, SLC27A2, SLC2A14, SLC2A3, SLC30A7, SLC35A1, SLC35D4, SLC38A1, SLC38A2, SLC44A1, SLC4A8, SLC5A8, SLC7A6, SLC9A8, SLCO4C1, SLFN11, SLFN13, SMAD3, SMAD5, SMAGP, SMAP1, SMARCA2, SMARCD3, SMC1A,
SMC3, SMG1, SMNDC1, SMPDL3B, SMYD3, SNAI3, SNAP23, SNRK, SNRPN, SNURF, SNX1, SNX16, SOCS1, SORL1, SOX12, SOX4, SOX8, SP140, SP140L, SP3, SP4, SPART, SPATS2, SPEG, SPIN4,
SPINK2, SPON1, SPRY1, SPSB1, SPTAN1, SREBF1, SRPK1, SRRM2, SRXN1, SS18L1, SS18L2, SSBP3, ST8SIA1, STAG3, STAMBPL1, STAP1, STARD10, STAT1, STAT4, STAT5B, STEAP4, STIM2, STING1, STK17B, STK26,
STK38L, STK39, STMN1, STPG1, STRBP, STX1A, SUCNR1, SUMO3, SUSD3, SUSD4, SUZ12, SV2A, SVIL, SWT1, SYNE2, SYNGR1, SYNGR3, SYNJ2, SYNM, SYP, SYT11, SYTL2, SYTL3, TAF15, TAF1D,
TAF9B, TAFA1, TAP2, TARDBP, TBC1D15, TBL1X, TBL1XR1, TBL1Y, TBPL1, TCEA2, TCEA3, TCEAL8, TCFL5, TDRD1, TEAD2, TECPR1, TENT4A, TENT5C, TEX14, TEX30, TGFBR3, TGM2, THAP11, THAP12, THEMIS,
TIMD4, TIPARP, TJP3, TK1, TLCD3B, TLK1, TM2D3, TM7SF2, TMCC2, TMEM106C, TMEM109, TMEM145, TMEM14A, TMEM154, TMEM169, TMEM200A, TMEM243, TMEM245, TMEM256, TMEM44, TMEM45B, TMEM52B, TMEM59L, TMEM74B, TMUB1,
TNF, TNFRSF10A, TNFRSF10B, TNFRSF10C, TNFRSF10D, TNFRSF18, TNFRSF9, TNFSF10, TNFSF4, TNFSF9, TNIP3, TNNT1, TNRC6A, TOMM20, TOP2A, TPST1, TPTEP2-CSNK1E, TPX2, TRA2B, TRAPPC10, TRAPPC2, TRAPPC8, TRIB2, TRIB3, TRIM13,
TRIM33, TRIM38, TRIM44, TRIM46, TRIM69, TRIM7, TRIM9, TRIP10, TRMT10C, TRNP1, TRPC1, TRPT1, TSC22D3, TSHZ2, TSHZ3, TSPAN2, TSPAN5, TSPAN7, TSPAN9, TSPYL2, TTC3, TTC39C, TUBA4A, TUBB2B, TUBB3,
TUBB4A, TUBD1, TUBG2, TUFT1, TUT4, TXNDC9, TYMS, UAP1, UBA6, UBALD2, UBE2C, UBE2D3, UBE2Q2, UBQLNL, UBR5, UPK1A, UQCRH, UQCRHL, URI1, USP14, USP15, USP37, USP38, USP47, USP49,
UST, UTP3, VAMP1, VAMP4, VAMP5, VCAN, VCF1, VCL, VEZF1, VIPR1, VPS36, WAC, WBP4, WDR26, WDR33, WDR54, WDR59, WDR82, WNT1, WNT10B, XPC, XPNPEP2, YAP1, YEATS2, YES1,
YIPF5, YOD1, YPEL2, YPEL4, YPEL5, YRDC, YWHAQ, ZBTB16, ZBTB2, ZBTB20, ZBTB21, ZBTB24, ZBTB33, ZBTB44, ZC3HAV1, ZCCHC7, ZDHHC11, ZDHHC11B, ZDHHC19, ZDHHC23, ZDHHC9, ZFP14, ZFP2, ZFP36L1, ZFP90,
ZHX3, ZMAT3, ZMYM2, ZNF143, ZNF212, ZNF217, ZNF219, ZNF22, ZNF239, ZNF250, ZNF267, ZNF274, ZNF281, ZNF329, ZNF346, ZNF365, ZNF398, ZNF444, ZNF451, ZNF518B, ZNF526, ZNF541, ZNF580, ZNF606, ZNF607,
ZNF775, ZNF786, ZNF791, ZNF821, ZNF827, ZNF836, ZNF841, ZNF880, ZSCAN18

Set: Genes Up-Regulated In Genes Changed In HDACi 106 Treated Vs Untreated Friedreich Ataxia Patient Blood Cells GSE30933
Study: GSE30933
